# BRD-K72345505

Organism: Homo sapiens
Source: Harmonizome dataset LINCS L1000 CMAP Chemical Perturbation Consensus Signatures
Set type: small molecule perturbation
Association: gene-small molecule associations by differential expression of gene following small molecule perturbation
Measurement: gene expression by L1000 assay

Increased expression (3):
FRS2, TM7SF2, CASP2

Decreased expression (16):
- GAPDH (glyceraldehyde-3-phosphate dehydrogenase)
- RBKS (ribokinase)
- IFNAR1 (interferon alpha and beta receptor subunit 1)
- IARS2 (isoleucyl-tRNA synthetase 2, mitochondrial)
- CDX2 (caudal type homeobox 2)
- NAT2 (N-acetyltransferase 2)
- IL1RAPL2 (interleukin 1 receptor accessory protein like 2)
- RPS24 (ribosomal protein S24)
- RPL4 (ribosomal protein L4)
- EPHB2 (EPH receptor B2)
- ANKRD40CL (ANKRD40 C-terminal like)
- SAA3P (serum amyloid A3, pseudogene)
- MPHOSPH10 (M-phase phosphoprotein 10)
- MOGAT2 (monoacylglycerol O-acyltransferase 2)
- CIAO3 (cytosolic iron-sulfur assembly component 3)
- MEP1B (meprin A subunit beta)
